# Blinc1 Pancreas Knockout GSE73711

Organism: Mus musculus
Source: Enrichr library RNA-Seq Disease Gene and Drug Signatures from GEO
Set type: genes differentially expressed between conditions of a GEO RNA-seq study
Resource: http://www.ncbi.nlm.nih.gov/geo/

Up-regulated or higher (498):
Syngr3, Cel, Hmga1b, Krt80, Gm9923, Pld6, Gm28043, Gch1, Dnajc19, Astn1, Celf5, Ccdc107, Tmem265, Ndufa12, Rpsa-ps10, Rps6-ps4, Zfp961, Large2, GM20388, Ccl25, Erdr1x, Pcbp3, Trim36, Pcyt2, Serpina10,
Apobec3, Rtn1, Mrps5, Nrcam, Eya1, Syn2, Asf1a, Eef1akmt1, Gm28036, Srd5a3, Mfap1b, 1700003E16Rik, Rex1bd, Rgs11, Gm10163, Spmip11, Reep1, Polm, Rb1, Sycn, Htr3b, Rint1, Tnip1, Cbs, Rbm47,
Gm14150, Chst2, Rpl15, Pdia2, Zcchc12, Try10, Arl5a, Tcte2, Cnksr1, Dhx34, Sars2, Rcan2, Cish, Nop10, Clock, Rpl14-ps1, Nipsnap1, Rnf149, Apbb2, Fzd3, Rbks, Clps, Apba2, Slc6a2, Vstm2l,
Rps12, Noa1, GM20425, Slc30a9, Serpina1b, Nkx6-2, Ddx59, Pgap4, Panx2, Arg1, Junb, Acacb, Nes, H1f2, Cep135, Hand1, Ccdc142, Gm2237, Map2, H2bc23, Trp53inp1, Ntrk1, Cldn6, Scn3b, Tlx2,
Aqp4, Cyb561, Gm15427, Vat1l, Crls1, Iah1, Ank, Alg3, Gtf2ird2, Fip1l1, Gm15772, Ptpn18, Pcna, Myo5b, Rpl15-ps3, Elf3, GM20390, Slc26a6, Fgd4, Snap91, Tmem126a, Jak3, Dhcr7, Cpped1, Tfap2b,
Ina, Tmed11, Elovl7, Stmn2, Ptf1a, Ralgapa2, Atp1a3, Nsdhl, Mettl28, Crmp1, Vwa2, Gm12918, Serpinb1a, Osbpl10, Xlr3a, Chp1, Gm28437, Hddc3, Plxna3, Adi1, Tnfrsf21, H2aj, Kctd1, Gng3, Akap17b,
Tmeff1, Ggt7, Tmem97, Rgma, Prss3, GM43738, Fyb1, Tmed2b, Chrna3, Gm21244, Sqle, Fam91a1, Phox2b, Dtd1, Esrp2, Pirt, Slain2, Cat, Ret, Mapt, Srp72, Pla1a, Cela2a, Ttc9, Mast1,
Tmem161b, GM11518, St7, Elmod2, Gnal, Nepn, Gm7887, Snap25, Gm10039, Lss, Tamalin, Cdc42bpg, Pigf, Urb1, Mid1, Chac2, N4bp2, Sco2, Nit2, Mpv17l, Peli1, Rfc1, Acss2, Lta4h, Qsox1,
Soat1, Cyp51, Tnni1, Prss3l, Stk38l, Rps3a3, Slc39a8, Mapk10, Map6, Fam32a, Bdh2, Ldlrad3, Fkbp11, Clcn6, Rps7-ps3, Scd1, Ciao1, Chst10, Eif3m, Gip, Rarres1, Stra6, Kirrel2, Fdft1, Klhl42,
Dagla, Slc29a4, Erp27, Nefm, Abhd3, Tbc1d23, Ppp2r2c, Mical2, Mknk1, Add2, Atcay, Ttll6, Ctrb1, Grik1, Cmah, Cplx1, Llgl2, Alox5, Mtif3, Tubb4a, Nsg1, Tagln3, Syn1, Tmem102, Rab3b,
Gm6158, Rnd2, Lin37, H2ac19, Kpna2, Gm6166, Ahcy, Mpv17l2, Gsto1, Ca9, Cpb1, Snhg11, Gm28661, Mat1a, Idi1, Rpl36a-ps2, Klb, mt-Nd6, Hs3st3b1, Slc10a4, Th, Mast3, Trim67, Sst, Mab21l1,
Myo5c, Pals2, Ndufb4c, Dpysl3, Mettl17, Tub, Bche, Atrip, Gm7666, Msmo1, Rpap2, Hmgcs1, Prph, Gm3375, Matn4, Paics, Dct, Tmem135, Ciapin1, Uchl1, RP24-388A6, Rab39b, Frmd5, Mecom, Rab3c,
Napb, Atp6-ps, Spcs3, Mgst1, Pla2g1b, Gm5537, Intu, Qsox2, Bbc3, Gm6969, Gabra4, Kdf1, Capza1-ps1, Tubb3, Gm29216, RP23-316L10, Gcnt1, Cela1, Ddc, Nphs1, Tm4sf4, L1cam, Islr2, Rpl35rt, Ecel1,
Clca3a2, Qng1, Prss1l, Xlr3b, Cdc6, Tlcd3a, Rpl34-ps1, Serpina1c, Slc18a2, Gm13237, Mllt11, Elavl2, Hsd3b7, Tomm34, Nudt22, Elmo3, Camkk1, Pcx, Inka2, Kif5c, Rnase1, Eif3j1, Dbh, Rec8, Tnk1,
Cracd, Smim14, Bspry, Dclk2, Lrrc59, Guf1, Rab26, P4htm, Spock1, Sv2a, Phox2a, Eef1a2, Trmt6, Pim3, Uty, Kcnq2, Ddx3y, Trim46, Cldn10, Crym, Rbbp9, Tmem165, Syt1, Cog1, Stmn3,
Zp3, Selenos, Elavl3, Slc7a11, Snrpn, Lad1, Dll1, Pdhb, Rps3a2, Gm20605, Cacng4, Tmem130, Npy, Nfxl1, Ufsp2, Tma7-ps, Slc15a2, Insig1, Cd1d2, Gm3468, Slc38a3, Shisa9, Rhov, Rtraf, Lpin3,
Slc28a2, Nfkbib, Apba1, Tmem33, 2610528J11Rik, Brsk2, Vezt, Syp, Rpl9, Gata3, Prss1, Sec11c, Syt4, Cyb5b, Try5, Kcnq3, Nsg2, Dner, Cnmd, Tubb2b, Noxa1, Upk1a, Spock3, Nipal1, Acsm3,
B3gnt2, Frat1, Eda2r, Nefl, Ppat, Ube2k, Gfi1, Bckdhb, Scfd2, Comtd1, Sec23b, Meis2, Rab6b, Bdh1, Stmn4, Sncg, Eif2s3y, Clca3a1, Apc2, Kcnc3, Ndfip2, Trmt112-ps2, Gm5436, Aldh1l2, Gap43,
Kif5a, Commd8, Syt17, Ccdc22, Otud3, Tlcd3b, Fam163a, Nr5a2, Gm20431, Gm7334, Nacad, Ift52, Gata2, Tcea1-ps1, Cpa1, Mboat2, Nr2f6, Erhrt-ps, Dennd1c, Dpysl5, Klf15, Ccl21d, Anxa13, Gm8203, Ncoa4,
Bmal2, Celf4, Ociad1, Tff2, Gm15452, Isyna1, Got1, Aasdh, RP23-179K7, Cpn1, Kdm5d, Rbpjl, Gbgt1, Sv2c, Aldh1b1, Ss18l1, AC149090, Ror2, Niban3, Camsap3, Rap1gap, Prkar2b, Myo16

Down-regulated or lower (495):
Rpl22l1, Eif4a1, Ppib, Ap2m1, Rpl36a, Ifitm2, Hjurp, Psap, Plxnb2, Nap1l1, Calm2, Iapp, mt-Co3, Anxa5, Gm10123, Ddx39b, App, Gm5641, Hnrnpl, Col5a2, Ddx5, Chgb, Ubc, Atp5mc3, Atp1a1,
Oaz1, Eef1b2, Mest, Arf1, Anpep, Rps10, Morf4l1, Rpl14, Cnn3, Ppp2ca, Eno1, Hbb-bt, Rpl32, Rpl19, Nid1, Atp5f1a, Rps4x, Sparcl1, Myrf, Eif4h, Lox, Mt2, Arhgdia, Lum, Rdx,
Kpna2rt, Col4a1, Ctnna1, Rpl3, Nme2, Rps25, Dcn, Colgalt1, Tgm2, Tmed10, Rnf10, Grb10, Xbp1, Hdgf, Eef1a1, Fth1, Rnase4, Rps2-ps10, P4hb, Serbp1, Atp2a2, Tmpo, Sulf2, Pabpc1, Ftl1,
Eln, Ppp1ca, mt-Cytb, mt-Co2, Adamts1, Caprin1, H3f3a, Btf3, Fkbp1a, Mlec, Rps8, Rps12-ps3, Lmnb1, Rpl35, Mmp14, Rpl17, Ptn, Tpi1, Pebp1, Rpl23, Ddx6, Ssr3, Ppp2r1a, Ybx1, mt-Nd4l,
Ltbp4, Hnrnph1, Mt1, Rps23, Rpl18, Dlk1, Pgk1, Raly, Ins1, Rassf3, Gnas, Ckap4, Itm2b, Trim28, Spint2, Hmgb2, Calu, Rbbp4, Calm1, Nnat, H2az1, mt-Nd1, Canx, Csnk1a1, Rpl13,
mt-Atp8, Eef1g, Rpl37a, Anapc5, Eif3j2, Srsf2, Nedd4, Rps26, Ccnd3, Igf1, Fabp5, Rpl30, Mmp2, Actb, Prkar1a, Laptm4a, Cst3, Hmgb1, Hnrnpab, Sypl1, Edem1, Lars2, Ddb1, Ddost, Mbtps1,
Rpl10a, Cfl1, Lgals1, Rplp0, Cdkn1c, Pdia3, Stt3a, Serf2, Eif4g2, Rpl27-ps3, Vdac1, Apoe, Pkm, Uba52rt, Fstl1, Phb1, Rps27a, Tpm1, Marcksl1, Islr, Cbx3, Sparc, Txndc5, Rps15a, Col3a1,
Emp1, Igfbp5, Rps20, Rpn1, Ssr2, Polr2m, Rcn1, G3bp1, Ywhae, Eef2, Eif4g1, Tmbim6, Amy2b, Gnb2, Csde1, Kdelr2, Ywhaz, Col4a2, Rpl38, Akr1a1, Sh3bgrl, Arf4, Hmgn1, Mprip, Gc,
Gsn, Slc25a5, Rps6, Maged1, Mrfap1, Nono, Tpt1, Hnrnpa3, Ctnnd1, Naca, GM15662, Hnrnpu, Fn1, Plagl1, Srsf6, Ran, Ptma, Hdlbp, Anxa2, Set, Rpl10-ps3, Mdk, Chga, Pnliprp1, Hmgn2,
Myl6, Top2a, Rps14, Cdh11, Pam, Idh2, Ptbp1, Gm15500, Itm2a, Tra2b, U2af2, Sfrp1, Col1a1, Gm7536, Pdia4, Gpc3, Add1, Srsf1, Dag1, Ccnd1, Cela3b, Thrap3, Col6a2, Pcna-ps2, Tpt1-ps3,
Cdk4, Pfn1, Cd24a, Ppia, Ptp4a2, Col18a1, Odc1, Nrep, Ctsd, Rpl39, Chd9, Tmsb4x, Rps11, Rcn3, Rps13, Xpo1, Tpm3, Nucks1, Cxcl12, mt-Atp6, Sfpq, Gnb1, Rpl7, Capns1, Noct,
Serpina6, Mcfd2, Hnrnpf, Nisch, Rpl29, Ubb, Rpl3-ps1, Tcp1, Vcp, Pcbp2, Rpl18a, Rps27, Peg3, Rpl24, Dnajc10, H3f3b, Fbln2, Ifitm3, Igf2, Reg1, Actr3, Actn4, Zim1, Myl12a, Cct5,
Amy2a3, Actg1, Epb41l4b, Rps16, Ctdsp2, Slc25a3, Cct7, Hba-a1, mt-Nd5, Ttyh3, Ptprs, Bzw1, Cdc42, Rbm3, Reep5, Cct3, Pcbp1, Rps7, Col6a1, Tagln2, Prpf19, Rpl13a, Selenop, Hyou1, Ywhaq,
Pgam1, Rpsa, Colec12, Gnai2, Slc38a5, Mtch1, Vim, Rac1, Tm9sf3, Prdx1, Tmed6, Kctd12, Pdia6, Rps3a1, Rpl7a, Npm1, Itgb1, Srp54b, Krt8, Cbx6, Rpl41, Tubb4b, Ywhab, Amy2a5, Timp2,
Rps18-ps6, Anxa6, Bsg, Lasp1, Ddx17, Uqcrc1, Tle5, Hsp90aa1, Rpl6, Arcn1, Cald1, Gm13394, Sdcbp, Uba1, Ambp, Rpl22, Cavin1, Ctnnb1, Vtn, Col5a1, Igfbp4, Tmsb10, Serpinh1, Rps28, Cnbp,
Atp5mc1, Cct2, Snrpb, Amy2a1, Aplp2, Txnip, Ncoa4-ps, Amy2a4, Tubb5, Rack1, Capn6, Rpn2, Hspa8, Ctsb, Sfrp2, Cd164, Tsc22d1, Parp1, Adam10, Tmed2, Prrc2a, Rps27a-ps3, Ins2, Tspan3, Rbbp7,
Surf4, Rpl34, Col1a2, Rpl10, Flna, Srsf3, Ivns1abp, Rps3, Hnrnpa0, Rpl4, Eif2s3x, Rpl35a, Gdi2, mt-Nd3, Marcks, Rps5, Podxl, Maz, Atp5f1b, Eif3c, Tpm4, Rpl23a, Hsp90ab1, Hnrnpa2b1, Nucb1,
mt-Nd2, Hnrnpa1, Ccdc80, Rps18, Sec61a1, Glud1, Rpl8, AC152063, Hnrnpc, Ddx3x, Rps24, Rpl26, Cbx5, Gm10275, Eif5, Peg10, Rplp2, Serinc3, Sod1, Rpl15-ps6, Hsp90b1, Hspa5, Gcg, Fkbp9, Hnrnpm,
Rpl21, Postn, Calr, Atp1b1, Rps29, Rps17, Nucleolin, Cap1, Cd81, Gm21092, Sel1l, Mfap4, Lamp1, Rab1a, Eif1, Bgn, Rad21, Rps15, Ttr, Rps19, Copa, Spp1, Rps9, Hbb-bs, H1f0,
Tkt, mt-Co1, Rhoa, Kpnb1, Hnrnpk, Tuba1b, Maged2, Amy2a2, Ssr1, Rplp1, Sulf1, mt-Nd4, Rps21, Morf4l2, Rpl27a, Scd2, Fus, Gtf2i, Ldha, Trim35

Study: GSE73711
